Organism: Mus musculus
Source: Enrichr library RNAseq Automatic GEO Signatures Mouse
Set type: genes differentially expressed between conditions of a GEO RNA-seq study

Up-regulated or higher (250):
Gbp3, H2az1, Elf4, Sgo1, Cdca7, H2-D1, Sertad4, Col25a1, Mcm7, Hmgb3, Gm15387, Fam89b, Lig1, Prag1, Mex3a, Mlkl, Nfix, Gas1, H2-K1, Gap43, Oas1a, Gm10182, Parp14, Stmn1, Mapre1,
Ebf2, Adam12, Ifi27, Crym, Prc1, Pik3cg, Rrm1, AI607873, Tuba1c, Kif2c, Rbm3, B2m, Ptgr1, Rcor2, Il4ra, Ifitm2, Cacna2d3, Trim21, Map4k4, Ctps1, Jpt1, Trim30d, Ccnf, Rtp4, Fermt3,
Rpa2, Cracd, Zfp423, Kcne5, Tcirg1, Mcm3, Rigi, Gbp7, Mmp14, Vxn, Slc15a3, Neurog2, Slc43a3, Rhoc, Psmb9, Septin9, Fcrl2, Eda2r, Ms4a6c, Pola2, Slc44a5, Irgm1, Casp8, Gbp6, Topbp1,
Clic1, Arpc1b, Nlrc5, Chrdl1, Lrp5, Cdh20, Lcp1, Pax5, Isg15, Glipr2, Tagln2, Tfap2d, 2310022B05Rik, Lmnb1, Tap1, Cfap43, Sh3pxd2b, Litaf, Sh3rf3, Peg10, Gbp9, Cemip2, Sncaip, Mycn, Cdkn2a,
Ifit3, Apobec3, Pif1, Mycl, Ctsz, St14, Trim30a, Efcab6, H2-T22, Plin2, Nnat, Col12a1, Slc2a4, Tpm4, Gvin3, Stab1, Bend4, Ifi35, Tubb2b, Panx1, Slfn8, Ncapg, Fen1, Ms4a6b, Socs2,
Zbp1, Ugt8a, P2rx7, Hnrnpab, Cdk4, Rassf2, Oas2, Irf9, Igtp, Tpx2, Tbx3, Rnd2, Rsad2, Tk1, Dusp18, Ect2, Ube2c, Ppp1r18, Mtfr2, Baz1a, Irgm2, Ebf3, Dhx58, Erh, Top2a,
Gypc, Spn, Prdx4, Trp53, Parp9, Xaf1, Plat, Kcnh4, Trp53i11, Nkain1, Gins1, Arrdc4, Nfatc1, Plp2, Spon2, Clspn, Wdfy1, Ifitm3, Igfbpl1, Rcc2, H2-Q6, Raet1d, Sox9, Pole3, Clic4,
C3, Itpripl1, Fam171a1, Zc3hav1, Ranbp1, Kif22, H2-Q4, Irf7, Siglec1, Cybb, Alpk1, Usp43, Ube2l6, Tipin, S1pr3, Cmtm3, Igf2, D430019H16Rik, Dll4, Fcgr1, Cd24a, Spcs3, Tnfrsf1b, Mybl1, Hkdc1,
Dbn1, Traf4, Sapcd2, Adgrg1, Ifit1, Rnf144a, Entpd2, Psmb8, Nfib, Apobec1, Incenp, Dpysl5, Gbp4, Agt, Sh3bp2, Chrna3, H2-T23, Myb, Psrc1, Ifi27l2a, Mcm5, Lgals9, Oasl2, Zwilch, Zbtb46,
Smc2, Kit, Hells, Tubb5, Carhsp1, Ube2s, Chaf1a, Nrp1, Nid1, Sox2, Tubb6, Cbfb, Ncapd2, Bst2, Ier5, Lgals3bp, Sox4, Plk1, H2-Q7, Cdca3, Cdca2, Arhgap33, Cdkn2c, Pcna, Mcm6

Down-regulated or lower (250):
A930004D18Rik, Abca4, Abca6, Abcg4, Acadm, Acadvl, Acer2, Acsl1, Adcy6, Aff1, Agpat3, Akap1, Alpl, Als2, Ankrd12, Ankrd33b, Ap2a2, Aqp1, Arg2, Arhgap10, Arhgef26, Arid3b, Arl4d, Atad2b, Atp8a2,
AW549877, Banp, Bbs1, Bbs12, Bbs7, Bcat1, Ca14, Cabp4, Ccdc126, Ccdc180, Ccdc24, Ccn4, Cdhr1, Cdr2, Cds1, Cep120, Cep164, Cfap96, Chd7, Chst3, Ckmt1, Cnga1, Cngb1, Cpm, Cpt1a,
Crb2, Crlf3, Crx, Cry1, Ctsf, Cyb5r1, Ddhd1, Dgke, Dhrs3, Dmd, Drd4, Ebpl, Elovl4, Enpp2, Epb41l2, Epb41l5, Eps8, Esrrb, Ext1, Fam149a, Fam3c, Fam53b, Farp2, Fbxl12, Fhip1a,
Fhod3, Fn3k, Frmd4b, Gabrr3, Galnt10, Gas7, Glmn, Glul, Gm10600, Gm10693, GM29236, Gm29427, Gm45062, Gm6293, Gm7546, Gnat1, Gnb1, Gnb5, Gngt1, Gramd2a, Grk1, Grtp1, Guca1a, Gucd1, Gucy2e,
Gucy2f, Hba-a1, Hba-a2, Hbb-bs, Hbb-bt, Herc3, Hif3a, Ip6k1, Ip6k2, Ipmk, Jam2, Katnip, Kcnb1, Kcnj14, Kcnma1, Kcnv2, Kdm4c, Kdm5b, Klhdc8b, Lbhd1, Nrl, Lpin1, Lrit2, Lrp2, Lrrc1,
Lyar, Lztfl1, Map4k3, Mapre3, Med13l, Mfge8, Mpp4, Mreg, Mylk, Myrip, Nadk2, Nr2e3, Nt5e, Ntng2, Nxnl1, Optn, Osbp2, Otud7b, Otx2, Pacsin2, Pcmtd2, Pdc, Pde4dip, Pde6a, Pde6b,
Pde8b, Pdia5, Pdzph1, Per1, Pex5l, Phyhd1, Pias3, Pip4k2c, Pitpnm3, Pla2g5, Plagl2, Plcxd2, Plekhg3, Plekhm3, Plpp2, Pofut1, Ppara, Ppargc1b, Ppef2, Ppm1n, Prcd, Prodh, Prph2, Prr14, Psd,
Ptpn21, Rab3gap1, Rabgef1, Rasgrf2, Rdh12, Rdh8, Rgs9, Rgs9bp, Rhot1, Rhpn1, Ric8b, Rims2, Rlbp1, Rmdn3, Rora, Rp1, Rp1l1, Rpgrip1, Rs1, Samd8, Saxo6, Sema3f, Sema7a, Skida1, Slc16a6,
Slc24a1, Slc25a19, Slc25a33, Slc6a6, Slc7a8, Slco1a4, Slmap, Smug1, Snrk, Sntb2, Sntg2, Sp4, Spata1, Stk35, Stx3, Suv39h2, Syne3, Synpo2, Tbc1d8, Tdrd7, Tecpr2, Tgm3, Thoc5, Tmem237, Tnfaip3,
Tnfsf12, Traf3ip3, Trafd1, Trim36, Trpc1, Uckl1, Ush2a, Usp2, Vldlr, Vopp1, Vtn, Wdr17, Wdr31, Wdr47, Wwc2, Xylt1, Ybx3, Zc3h3, Zdhhc2, Zdhhc5, Zfp365, Zfp420, Zfp444, Zfp654, Zscan29

Gene set: Chx10-Cre Rb1 P107 Retinae GSE144427 1
Study: GSE144427
